Organism: Homo sapiens
Source: Harmonizome dataset PerturbAtlas Signatures of Differentially Expressed Genes for Gene Perturbations
Set type: gene perturbation
Association: gene-gene perturbation associations by differential expression of gene A following perturbation of gene B
Measurement: gene expression by RNA-seq

Decreased expression (2):
SLC19A1, FSIP1

Gene list: Perturb_2861_Mut_CTNNB1_SRP404927
Mut perturbation targeting CTNNB1 in bronchial epithelial cell BEAS2B cell line (Study accession: SRP404927) (PerturbAtlas)
